Gene set: Carmustine-4 mg/kg in Corn Oil-Rat-Bone marrow-1d
Species: Rattus norvegicus
Database: Enrichr library DrugMatrix
Set type: genes differentially expressed in rat or human cells and tissues after a compound
Resource: https://ntp.niehs.nih.gov/drugmatrix/

Up-regulated or higher (309):
Slc4a1, Nrbp1, Arpc1b, Cdkn1b, Adam10, Pycard, Fkbp1a, Smox, Alox5ap, Scn4a, Atp5mf, Faap24, Ppm1f, Gatad2b, Tmbim6, Acta2, Tuba1b, Slc7a7, Hnrnpf, Rps7-ps20, Ctse, Vom2r40, Vipr1, Pnp, Edf1,
Gsta2, Ctss, Asxl1, Nipsnap1, S100b, Usp2, Mmp14, Vcam1, Thpol1, Fth1, Lrg1, LOC120102456, Bach1, Sparc, Mpst, Slc48a1, Dnase1l3, Capg, Padi3, Stmp1, Cdc42ep3, Ppp4r3a, Copb2, Taldo1, Phospho1,
Pglyrp1, Pfkl, Rps5, Farsb, Psma2, Arf4, Cxhxorf38, Grn, LOC100910973, Adra2b, Papss1, Kcna2, Psma5, Hmga2, Ywhag, Or7a38e, Srsf11, Numb, Ncoa3, Prf1, Pilrb2l2, Atp5po, Prph, Sms, C1qc,
Mag, S100a9, Cd36, Bri3, Ccng1, Rps8, Ndufb8, Irf9, Fech, Rpl39, Srm, Mrpl18, Rai14, Vps51, Orm1, Ucp2, Pip5k1c, C5ar1, Ghdc, Mgat3, Gfra3, Shmt2, Eif3h, Ybx3, Mmgt2,
Rhoc, Kmt2b, Sert1, Khk, Lrba, Id3, Cd63, Popdc2, Ppp1ca, Tmem176a, Dhrs1, Fam89b, Prpsap2, Dusp2, Inhbe, RT1-DMb, Acp5, Odc1, Emc6, Tpsb2, Efnb3, Srgn, Ccr5, Snrpa, Dstn,
Fabp4, Psmb10, C1qb, Hal, Coa5, Pts, Pcmtd2, Selenbp1, Ddx27, Abhd14b, Apoa1, Tmem86a, Asic3, Tacr1, Chst10, Rpl29, Iqgap3, Tspan8, Cdc42, Canx, Setd1a, Pcolce, Idh3g, Creg1, Nop10,
Fcna, Ndufb10, Col10a1, Hp, Rheb, Psme1, Tle5, Hpn, Adra1b, Ybx1, Rrp7a, Akap4, LOC498277, RT1-Da, Jun, Pkd2, Rps19, Deaf1, Vps29, Mdh2, Oas1k, Gabarap, Nedd4, Nipsnap3a, Ppp1cc,
Pld2, Psmc1, Bsg, Plat, Arhgap8, Foxa3, P2rx2, Serpina3m, Ifit3, Scoc, Banf1, Ttn, Lcn2, Unc119, Katnbl1, Glod5, Tp53, Chrna1, Lyz2, Hemgn, Alox15, Pcna, Gpx3, Dspp, Selenop,
Psmd3, Slpi, Stx1b, Atp1a3, Suox, Nkg7, Capn9, Grik5, Atp6v1c1, Rnase3, Dynll1, Slc14a1, Alpk3, Brd2, Rpl35a, Cox5a, Slc25a3, Pcsk7, Ppp1r18, Cmpk2, Arf5, Rpl6, Rapsn, Lgals3bp, Vamp2,
Ptpn7, Capn15, Lage3, Arid2, Serpini2, Slc6a18, Adora3, Gss, Hmox1, Prg2, Eif4e2, Sars1, Anpep, Clec4a3, Lamtor1, Snx3, Mob2, Grm7, Abtb2, Mov10, Tnfsf12, Lgals1, Pabir1, Mbd3, Nlgn2,
Mmp2, Ctsz, Ifit1, Cndp1, Pklr, Atp5pb, Tk1, Prdx1, G6pd, Dpf1, Isca2, Pdcd6ip, Hrk, P2rx7, Urah, Mcpt1, Mgst1, Mrps5, Ibsp, Uqcrc2, Smad5, Raly, Dapk1, Nptxr, Hacd2,
Eef1e1, Spp1, Baat, C3, Slk, Gldc, Gpnmb, Pecr, Eif2ak1, Asgr2, Spon2, Irf7, Hmbs, Smco4, Prdx2, Col9a2, Cotl1, Cd53, Cyp1b1, Alad, Pgap6, Pcyt1a, Rgr, Tnf, Isca1,
C1qa, Ccl6, Mpp1, Map2k5, Kti12, Dusp14, Prelid1, Itgb2, Dohh

Down-regulated or lower (291):
Mrps23, Cul3, Pmpca, Dek, Actl6a, Dennd5a, Rpl10, F5, Mxd4, Ccni, Hmgb1, Afg3l2, Snx5, Ptpn6, Dnajc9, Dalrd3, Hspa5, Fhl1, Rassf5, Cxxc5, Brox, Snw1, Baz1b, Stk38, Cnppd1,
LOC685548, Cep85, Rps10, Ankrd13c, Syvn1, Tfrc, Tagln2, Taf4, Tpm4, Ankrd10, Mpnd, Ubr7, Itpa, Cdipt, Rbm8a, Skap2, Cpeb4, C17h6orf62-ps1, Vdac3, Rbm10, Tmem131l, Lsm14a, Lig1, Marchf6, Stt3b,
Pkib, Flna, Sit1, Rsad2, Arl6ip5, Pacc1, Usp33, Evi2a, Wdr13, Minpp1, Rb1, Cdk1, Tln1, Racgap1, Abtb1, Hipk1, Gripap1, Ptpn11, Kifc1, Vwf, S100a4, Akr1a1, Mki67, Tspan3, Sf3b2,
Gdi2, Dnmt1, Rbpms2, Haus4, Hmgn1, Ccdc47, Cnot8, Cbln2, LOC366772, Clk4, Use1, Gbe1, Incenp, Lig4, Trappc13, Diaph1, Ip6k1, Selenof, Ndufa5, Stmn1, Hmgn3, RGD1563521, Git2, Acyp1, Arhgap45,
Rpl32, H2ax, Eif5, Smap2, Atp5f1c, Fbxw5, Mrfap1, Plac8, Strip1, Lcp1, Zfand6, Top1, Ranbp9, Zfc3h1, Rps15, Arrb2, Rab24, Ceacam1, Zup1, Kel, Jchain, Wbp2, Xpo1, Serf2, Snrpb,
Tbca, Bnip3l, Rps11, Ilk, Xpo7, Sod2, Rasa3, Brpf1, Sptbn1, Snrpel1, Ywhah, Macroh2a1, Tardbp, Gmfg, Igfbp5, Wipf1, Cenpt, Mta2, Btf3, Abcb10, Lyl1, Arl5c, Urod, Serbp1, Son,
Commd8, Topbp1, Csrp1, Fem1b, Sike1, Rnf10, Atp2b1, Sfpq, Hnrnpm, Fam111a, Atp6ap2, Cdc50a, Trim27, Cops4, Prkd3, Mrpl28, Hnrnpk, Rpl12, Tubb4b, Slc30a9, Anp32e, Cggbp1, Arhgap11a, Akt1, Fcnb,
Tyrobp, Tmed9, Acsl4, Nedd4l, Fen1, Rbbp7, Rab6a, Btg2, Mybl2, Sdcbp, Rpl23, Tmed7, Akap12, Ldha, Tmcc2, Hmgb2, Dus1l, Srsf5, Tfam, Ythdf1, Msl2, Glcci1, Rps6, Gnb1, Sf3b3,
Ttyh3, Fgl2, Pum2, Fmnl3, Rmi1, Nop53, Cdv3l1, Psmc2, Derl1, Tprg1l, Wdr1, Lmo4, Txnip, Ube2b, Txn1, Akap17a, Spcs3, Ypel4, Mthfd2, Cnot9, Cnp, Tpt1, Eef2, Resf1, Uba2,
Hspa8, Zfp36l2, Hp1bp3, Gusb, Atp5mc1, Tpcn1, Myh9, Pik3cd, Rrm1, Tcp1, Grk2, Rere, HIAT1, Adprs, St3gal5, Sec11a, Mcm4, Npy, Rbm39, Ldhal1, Clk3, Cd74, Chchd3, Plcg1, Cnot10,
Anxa1, Fbxo11, Tbce, Cavin2, Bst1, Fgf9, Gle1, Cd37, Cdc45, Tmem50a, Stk10, Hopx, Mier1, Dpp4, Dync1li2, Larp4b, Atp5mc3, Nfe2, Alas2, Ncapd2, Rpsa, Cic, Pcbp1, Ddx54, Polr2g,
Usp32, Rack1, Trim28, Cbfb, Dot1l, Tmpo, Pan3, B3GNT1, Ube2j2, Uhrf2, Nup210, Fbxo7, Auh, Ubl3, Calm3, Slc40a1
